Organism: Homo sapiens
Source: Harmonizome dataset NIBR DRUG-seq U2OS MoA Box Gene Expression Profiles
Set type: drug perturbation
Association: gene-drug perturbation associations by differential expression of gene following drug perturbation
Measurement: gene expression by RNA-seq

Increased expression (668):
CDPF1, GPX1, LCE1C, FDXR, KRTAP3-1, PHLDA2, TIMP1, GDF15, ESM1, KRT34, PHLDA3, CIB1, PRR9, GALE, ATP13A5, PDLIM4, PHPT1, HRNR, S100A6, GPNMB, KRTAP2-3, GAMT, REXO2, SACK1H, MPG,
ISG15, UPP1, NECTIN4, HMOX2, PLK3, SMAGP, LINC02762, SUGCT, CSRP1, C11orf24, MUC12, ADRM1, CLTB, KRT15, ZNF593, CST3, IDH2, KRT18, CCND3, SERTAD1, TP53I3, LY6E, RHOF, SCAND1, POP7,
OGFR, DGCR6L, SMIM29, KRT17, LMNA, BAX, SHC1, SRMS, YDJC, FAAP20, RPS19, BCL7C, ETV4, RPL18A, PPY, LCE1B, ATOX1, AGPAT2, KIFC3, MAPKAPK3, SYTL1, PLXNB2, EXOSC4, NUDT8, NINJ1,
RPS15, RABGGTA, PHC2, DNLZ, BCL2A1, ARC, KISS1, MRPS34, SPHK1, LGALS7B, SLC48A1, TAGLN3, YIF1A, TRPV2, TUBG1, CDIP1, RRP7A, C1orf122, ATP6V0B, PSMB8, SCO2, LY6K, SELENOM, MIMS2, B3GAT3,
TRAF4, AGTRAP, UBXN1, LAPTM5, LAGE3, SCAF1, LRP10, EFHD2, RRP9, VAMP5, MRPL41, SLC52A2, TENM4, RPL29, CNFN, FXYD2, BLCAP, NSUN5, EEF1AKMT4, RBM38, STARD10, IFITM2, IL11, PGF, ERCC1,
NDUFA13, IFITM3, GNB2, TM4SF1, PROCR, APLP1, DCXR, SDC1, SDC4, LRATD1, ASL, PDCD1, COMMD4, EHBP1L1, SLC25A19, YBX3, TUSC2, LCE1E, AVPI1, DEF8, INSL4, NADSYN1, TMEM134, CHMP1A, TSTD1,
GRHL3, HLA-E, GSDMD, PSMD3, FLYWCH1, PADI4, SPNS1, ANKRD39, CIAO2B, TSPO, SEC14L2, CCL3, TNFRSF14, MFGE8, ZNRD2, SLAMF9, CARD19, CCNO, LRWD1, SYTL3, MLF2, EI24, SIGIRR, SLC52A1, GPAA1,
MIB2, SLC25A39, TEX264, NDUFAF8, S100A2, FASTKD4, GRINA, CLMB, EPHA2, MAFF, CMBL, ATG101, METRNL, PIDD1, ORAI1, CD82, DUSP3, IFI27L2, TMBIM1, PXDN, IDH3G, EMILIN2, RPLP1, NENF, GALK1,
BBC3, GAST, SERF2, DPYSL4, F12, AUP1, NAA10, MVP, NEFL, TMEM147, NT5C3B, SQSTM1, CDC37, IL1A, FUOM, SAC3D1, IER3, GLRX, FBXW5, CLEC11A, FOSL1, PITPNM1, EHD1, VPS51, TNIP2,
TOMM34, DNPH1, MAP2K3, CSNK1E, HMGA1, RPL28, CIAO1, CTSB, TRIM47, INKA2, PA2G4, NTMT1, SMTN, NDUFV3, BAK1, CREB3L4, RPS5, AMPD2, BOP1, RAC2, LTBR, VPS25, IGFBP6, HRAS, TMOD1,
BSG, ESRRA, RAPGEF3, ACD, SH3BGRL3, TNFAIP1, IRAK1, MZT2B, CCND2, PTRH1, CSRNP1, SERINC2, SESN2, ABHD14A-ACY1, SNX8, GPANK1, SDSL, TRIML2, GADD45GIP1, PI4KB, ELOA, BRAT1, CLPP, RRP1B, LYPLA2,
ELOF1, MEA1, SPPL2A, PRCD, HAPLN3, MARCO, CASP4, EIF3G, DNMBP, MARVELD1, BIN1, RGS3, RPS27, MRPL36, AURKAIP1, ZYX, DCDC2C, APOBEC3C, SMOX, PCSK1N, NFKB2, DPP7, MCRIP1, RPP25L, DESI2,
KRT33B, TMEM132A, VSTM1, CSNK2B, CORO1B, DYNLL2, CCN2, EGFL7, TMEM208, MT2A, CES2, CYGB, APEH, SCAMP3, RPP21, TACR1, C11orf96, ETNK2, SLC9A1, SELENON, GSK3A, POLD4, TNS4, TEAD4, FSCN1,
COQ8A, KCNG1, MRPL4, NUDT1, FXYD5, COPRS, GUK1, RHOC, RPUSD3, ATG16L2, PLEC, CAMK1, NPDC1, OSBP2, GPX4, HSD17B10, PACSIN3, RELT, ALOXE3, BRMS1L, GPSM1, RIPOR1, MRPS2, SELENOO, RPS19BP1,
ASB1, ROMO1, MDFI, SEC61A1, FDX2, MAP2K2, LPXN, ARL2, C19orf81, GJB3, LSR, CHTF18, WNK2, NDUFA3, FSD1, NRIP3, TRIM15, FRMD8, FLNC, CACNA2D4, BCL2L1, HLA-B, FST, TUFM, ARFGAP1,
LAMTOR4, FHL2, ZNF581, BATF3, MRPS25, MRPL13, ACAP1, NME1, ATP6V0C, TPST1, UROD, FARSA, MT1E, MKNK2, HOXA3, PEX39, USB1, ADRB2, UBE2QL1, S100A13, FOXD1, FBXL18, EBI3, NOP53, MAF1,
MYH16, RNASEH2C, PRDX5, HGS, ALG3, SLCO4A1, ATP13A2, NUDT22, HS1BP3, DGAT1, SPATA20, TTC9B, TECR, PHACTR3, TRAPPC6A, IFI30, NKX2-5, ZDHHC12, BUD23, RPL18, TRAF1, TMEM222, IPO4, RPL37A, MYDGF,
NACC2, A1BG, TWF2, AP2S1, VAPA, AKAP8L, GALR2, KCNF1, TGFA, CYP11A1, DRAXIN, SCYL1, TSSC4, NTPCR, COX8A, CUEDC1, BATF, BTG2, AKT1, IL2RB, PTMS, TRIOBP, THEM6, TSPAN1, APEX2,
ARPC1B, MMP3, CCM2, CD70, WDR45, PRKAB1, SERPINA1, RPUSD1, UBTD1, ITM2C, PRRX2, COX6B1, LHX5, ESS2, RGS16, RHBDD2, PELP1, FUCA1, TSLIG3C, CTU1, RPS27L, HYAL2, HMCES, TBC1D2, TACO1,
SPATA33, SSR4, NAGK, SLC39A3, MZT2A, STARD3, TOMM40, CKB, SYNGR1, CCL3L1, PRAF2, TPGS1, TMC6, PPP1R16A, DACT3, ZDHHC24, APRT, HBEGF, CD40, LRRC8A, CYSRT1, TOM1, GNL1, ZMAT3, NOSIP,
ZFAND2A, PLEK2, CCNE1, PTGES2, GET4, IMPDH1, KCNC4, ECM1, UBA52, BDKRB1, MICOS13, MCRIP2, RPS2, TLNRD1, STAT3, MVB12A, SLC37A1, COL17A1, RELB, GREB1, TADA3, SLAMF7, PTPN18, GATA4, ANO9,
SLC12A4, KANK3, ATP5F1D, KDM7A, GIT1, C19orf53, GPR3, NR4A1, NIBAN2, UQCRC1, CENPX, NPM3, KLHL21, HPCAL1, TRIAP1, PPP1R15A, UBE2C, RHBDF2, MIEN1, RABAC1, HPS6, EMX1, TMEM40, FXR2, BLOC1S1,
BMP7, NLE1, FAM174C, MRPS26, TPTEP2-CSNK1E, FCRLB, AP3B2, FEM1C, AREG, CATSPER1, AP5Z1, TAX1BP3, ZNHIT2, MFSD2B, FAM50A, MCAT, RAB36, EGFLAM, CYTH4, GOSR2, ADGRG6, RGMA, ERFE, TLCD1, DUSP7,
DCLK1, COL22A1, PEX16, E4F1, ALKBH6, KRT6A, LSM11, LRFN4, WFDC2, EVA1A, YPEL3, TIMM50, CYTH2, SNRNP25, TSEN54, SPANXB1, DGKA, ISG20L2, WIPF1, ADORA1, PDE6G, CDC42EP1, ZFPM1, ZFYVE19, MXD4,
TSPAN9, PLEKHF1, CAMK2N1, RANGAP1, AEN, CHPF, CD2BP2, MYL2, UBA1, RNASEH2A, COMTD1, GOLT1A, SCG5, TMEM120A, KRT8, DUSP5, DHRS11, ABCA3, CRIP2, BEX2, PLEKHB2, CENPT, VGF, PNPLA2, ALS2CL,
PES1, CRLF1, THNSL2, DTX2, PAXX, DDB2, GTF3C5, RNF114, PFKL, PMM1, CPNE2, NIPAL4, AURKC, PRICKLE1, SHISA5, LAMTOR1, ADGRE1, HES6, IRF3, FBXL15, CRTAC1, TMEM190, MBD3L3, LGALS3BP, RALGDS,
G0S2, EIF6, NOP16, GAA, TMEM54, TPRA1, MEAK7, LAMA1, RAB43, TMEM214, GNGT2, COMMD5, YKT6, SDHAF1, MGRN1, BAD, ZNFX1, AK1

Decreased expression (928):
DHRS2, TPM1, HAPLN1, CLPTM1L, TMSB4X, ID1, CMSS1, RBM3, PCBP2, ANXA2, CDKN3, NAP1L1, PCLO, SERPINH1, XRCC6, EDN2, MAGED1, KTN1, PCLAF, HNRNPDL, MCM3, LOXL4, BIRC5, PXMP2, FSTL1,
PLCXD1, GNB1, HSP90AB1, FLOT1, RRM2, FAF1, ANXA10, CSDE1, CNN3, MELK, DCBLD2, CTSC, HNRNPA2B1, MORF4L1, STMN1, ANP32A, ZXDB, SRSF3, TUBB, TPT1, FDFT1, SRSF2, RAN, GPC6, XPO1,
MBOAT2, SCD, DTYMK, PFDN1, SMC4, ACTG1, YBX1, MTHFD1L, KIF20A, LRRN1, PDIA6, PSRC1, PTMA, RHOA, MCM6, TPX2, SCHIP1, TYMS, PMEPA1, TOP2A, PBRM1, WWC2, HNRNPD, TRIM16, ACKR3,
PGK1, BABAM2, DNAJC1, ERBIN, CFH, MRPL48, HNRNPR, CDC42, TGFB2, RPL5, NPM1, SUN2, NUCKS1, SLC7A11, VIM, CXCL14, ENAH, GNPAT, SKA2, CANX, LDHB, HSP90B1, TMPO, TMPRSS4, CDK14,
MAP4, PIF1, VRK2, PTCD3, HIBADH, TFDP1, PDIA3, TUSC3, DAG1, COL8A1, CDK4, C1orf198, KPNB1, ABLIM1, HSPA5, RBM14-RBM4, WNT11, NCAPD2, KRT10, CPA4, ZKSCAN2, TNNI3, TRA2B, HSPB1, BEX3,
CBX3, ADH5, SPARC, NFIB, DEK, SNRPG, WNT6, PTP4A2, TMEM45A, SRSF7, CDC20, WASHC5, CENPF, RPL9, CNPY4, EIF4G2, ERG28, SF3B1, SDC2, ATP5F1A, TMED10, HDGF, AURKA, RCAN2, NSD2,
PAICS, LDHA, RHOBTB3, CALR, SEC23A, HNRNPH1, DDX17, EIF2S3, CITED2, HAUS4, LMCD1, SACK1D, HDGFL3, TCF12, EDIL3, ATP5PB, HMGB2, UBE2E3, KNSTRN, KRT80, GADD45B, LSM5, CCT6A, HSD17B4, HDAC2,
EXOC4, COPS5, SFPQ, YWHAQ, SEC22C, LYRM4, MAB21L4, CCNI, DDX5, CYB5A, SUMO2, ZFAND3, PPP1CC, CCT5, CCDC167, NDUFS4, PHLDB2, SUN3, CCT4, TBCD, RCOR3, HSPA1A, SND1, SLC25A5, TCP1,
TRAPPC9, CAP1, GSTM4, OLA1, HNRNPC, NASP, TRIO, MICAL2, PARD3, SRSF9, CKAP4, BUB1B, ANP32B, SSBP2, ACBD6, ILF2, PTPRG, USP39, EXT1, ERH, SPIDR, UMAD1, ZNF875, TIA1, CALM2,
HNRNPK, MCM5, ADNP, SNRPD2, TMEM14B, DHX15, KIF4A, MCM7, PKIG, MAP1B, SYT12, EXOC5, LIMS1, SMG9, TMEM37, KREMEN2, AKIP1, TXNRD1, ITGAE, RCN1, TAF9, CNOT1, SAPCD2, CDK6, XRN2,
PARP2, STARD8, PTPRM, LRP6, HACD3, NTM, FN1, NSA2, BEST1, DCTN2, HPS4, MTHFD2, RPS27A, GINS2, USP34, FOXN3, SMAD6, SHOC1, IMMP1L, HMGN3, SRSF1, UBQLN1, PPIA, MAP4K5, TBC1D5,
EID1, HSP90AA1, GLS2, RPS12, PSMA1, PALLD, PPA1, APBB2, JAZF1, GPBP1, PSMD10, DNAJC9, RBM39, BNC2, GOPC, RSRC2, NUCB2, ANP32E, ZNF207, LPP, ENO1, RBBP4, RPL23, PHF5A, PAPSS1,
GGNBP2, SEPTIN6, CDH2, SCX, RSRC1, KPNA2, RBPJ, TMEM123, TACC3, NXN, MN1, CDKN2C, POTEF, TIMP3, GPT2, LMBR1, DHX9, RPS3A, DYSF, FZD2, ANXA5, PPP2R5E, CACYBP, ST13, CCNB1,
NUF2, NACA, MSMO1, SREBF1, RNF213, GBE1, ADAMTS12, PSD3, ATF6, RPL34, PRDX3, RAB32, CSE1L, EPB41L2, RBFOX2, USP22, IL31RA, ARL3, YWHAH, SLC12A7, QKI, RSF1, SEPHS1, MAP3K4, HNRNPF,
ATAD2, DNAJC5, TRIM44, EIF3H, BMP5, FAM168B, PTGES3, COX7C, RAB11FIP4, NCOR1, ALCAM, CALD1, CDC25C, MPZL1, VMP1, GLI2, MTUS1, HNRNPA3, SLC39A11, CAPN2, NSMCE2, BMERB1, ATG5, RPL6, RPL22,
DUT, AP1M2, DHX40, MRFAP1, ORMDL1, TEF, EIF4A2, FKBP3, FTO, SMIM7, DAZAP1, ZNF404, CDCA3, RACGAP1, SDK1, NANOS3, CTNNA1, NF2, NREP, HNRNPA1, ZNF467, SSR1, RPL7, ERGIC2, REPIN1,
MOB1A, ZNF260, YWHAZ, ITGB1BP1, SERBP1, CNKSR3, COL16A1, NQO1, LSM6, DOCK7, ZFR, CCNB2, MGAT5, NDRG3, WNT5B, ARHGEF10, IDH1, PLCE1, ITSN1, BCAT1, IMMT, CTSL, YME1L1, DDX46, KDM1A,
MTHFD1, APEX1, ZMIZ1, MUSK, YWHAE, CCDC85C, DYNLL1, DTD1, KCTD3, RBM12, KDELR3, DDX1, TPGS2, SMAP1, HJURP, PDS5B, GPX8, ARID1B, TWSG1, TMEM69, BOD1, EBPL, APMAP, PRKDC, CDKAL1,
R3HDM1, YY1, PSMD7, SELENOF, AKT3, GAS6, PTPRF, DDIT4, FOXS1, RSL24D1, COMMD9, ILF3, PPIL1, RTN4, TXNDC5, TNS3, ZNF268, MAGEA8, ATRAID, UBE2E2, XRCC5, SHISA9, PSMG2, POLK, LDLRAD4,
L1CAM, FANCD2, BMP4, GLO1, ADAM9, SIPA1L1, MKI67, TOP2B, EEF1E1, ATP5PO, SARAF, CBX1, PAPOLA, CHCHD3, SLBP, SRFBP1, EIF3L, MAPK14, CLTC, PGRMC2, NUP155, SET, CDC50A, STX8, COG5,
TMED5, TUBGCP3, OSGEPL1, CAND1, MYCBP2, SMYD2, KHDRBS1, SCFD2, EXT2, MAGT1, KIF2C, ASAP1, GRSF1, MRPL3, BAG2, LRRC20, CWC15, BNIP3L, SVIP, LMAN2L, TMEM256, PGRMC1, CD151, CDKN1B, CLSTN1,
UBE2D3, SLC39A14, CIRBP, CALU, EPB41L3, ECI2, PSMB7, LACTB, SRP14, TXNL1, MAN2A1, DBN1, TCF25, TCF7L2, FNDC3B, TNKS, SCPEP1, TMX1, LOXL2, WDR19, ZNF326, ITGBL1, ANXA3, ZNF638, SNX24,
TRIM7, PSMA7, COL4A2, CSTF1, ACTL6A, ERC1, ZDHHC20, RBIS, RPS23, GNAS, NFIA, PRKCA, METTL4, CDCA2, TAGLN, SRP19, MIMS1, GART, EXOSC6, APOLD1, AHNAK, CTBP2, KRIT1, PABPC1, LAPTM4B,
PKNOX1, OCIAD1, LPIN1, ORC3, MRPL33, CCBE1, ZDHHC2, CYFIP1, ZRANB1, RPL23A, MRPL50, DCTN6, GLI3, S100PBP, CD99, FAM222B, SPAG5, DNMT1, CEP55, PLOD2, AKR1B1, TXN2, PRR11, CDC42BPA, CDK1,
UPF2, KIF23, DPM1, CCT2, MZT1, CAMTA1, ZCRB1, COA5, PRAME, FKBP9, TCEA1, SIK3, STAU2, CENPA, NEK6, VPS13B, PJA2, SH3RF3, RNASEH2B, MOCS2, XPOT, PLAC8, R3HCC1L, WFS1, KIFC1,
ALDH9A1, PTPRJ, ANAPC7, MRPS18B, PRNP, VPS41, PRC1, SF3B6, CMTM8, ATP11B, CYCS, TMEM80, NADK2, OSBPL10, EIF4E2, LSM14B, TENM3, RAD21, SH3BP4, PLK1, ACTR2, SASH1, USP9X, COX6C, SPCS3,
CDH13, RBP1, RPS15A, GPR146, PPP4R1, PHF19, CAPZA1, RPS7, HBP1, MYH9, DOCK1, CDCA8, IMPA2, ORC4, PEX2, TUBD1, GINS1, SUPT20H, THOC7, EEF1A1, RNASE7, LMAN2, HP1BP3, MOXD1, TOMM20,
PEF1, FAM20C, IPO11, NBDY, TAF1D, HNRNPU, SS18, LONP1, OSTC, ANAPC16, PDS5A, PDIA4, MSH2, ZFHX4, EIF2A, LARP1, SRSF10, CNOT7, FAABTP, COA1, ACTR3, NFKBIA, PCDHB16, DCUN1D5, DNAJB6,
DGUOK, SIN3A, EDARADD, IL18, METTL23, EZH2, RPS20, RAD23B, FAM171A1, EIF1, NUDT3, ATAD5, CRIM1, UHRF1, ALG14, TMEM167A, FRMD5, PRKD1, TIMM23, CNTRL, SLC25A3, NUBP2, NDUFS2, HERPUD1, SOS1,
TULP4, TPST2, ANKRD2, GMDS, ARHGAP21, OIP5, ANAPC11, PDLIM1, BPTF, BLOC1S6, DENND4C, JADE1, METTL9, SERPINB6, RNF115, ELAVL1, SLAIN2, RPL4, DYRK4, ZBED11, RPL13A, LMAN1, ARPIN-AP3S2, RPS6, GTF3C3,
FXR1, MGST3, TM2D3, HSPE1, SSX2IP, SGMS1, PCCB, SUMO1, PMF1-BGLAP, GLRX5, ERCC6L2, LCTL, PCBP1, CCNA2, ROCK2, RPL32, ADD1, PCMT1, RAPGEF2, MFN1, SH3D19, NT5C2, STT3B, PSMB1, CFDP1,
SRP9, SF3B3, AGTPBP1, RMDN1, PHF20L1, EWSR1, PRSS2, TBC1D4, EIF2AK4, RAB31, ATP2C1, RPL27A, TMEM65, DRC11, CDK13, SNRNP200, MED14, PRPF40A, DSTN, PSMD14, AGPS, RPL11, SLC11A2, SCFD1, FAM120A,
IPO9, CAMSAP1, SLC39A9, PAQR4, NPIPA8, SPC25, TMEM126A, ALDH7A1, SYNC, UGGT1, BMS1, GPHN, RAP1A, BAZ2B, FERMT2, MAP3K7CL, ERI3, CSRP2, COMMD6, DYM, RBMX, SOAT2, DAAM2, SCLT1, UBQLN2,
CKS1B, SMARCC1, CD9, PINK1, MPHOSPH9, VASN, CNIH1, CENPI, MPP3, DCTN3, ACAA2, GLIS2, SENP1, DCBLD1, PDHB, RHOQ, C3orf38, CNBP, GYS1, ANKRD11, LBR, CLNS1A, BIRC6, SH3BP5, SRGAP2C,
SGO2, LRBA, FUT8, MED28, MAEA, MFF, RDX, WDR76, PTPN4, TRAPPC2, NRAS, MTMR2, PCCA, MRPS14, UBE3A, CREBZF, ZNF850, IGFBP5, MINPP1, ERLIN1, USP21, NHSL2, GALNT15, RBMS3, TWF1,
GABPB1, SEC13, TRRAP, TENM2, LAMA5, PPIC, SDR39U1, FGGY, GALNT17, MAP3K20, MUS81, LRRC42, ZNF367, MED27, NSD3, TPD52, EXOC2, HNRNPUL1, EHD2, USP13, RNASEH1, MCMBP, SLC25A13, ATF7IP, IQSEC1,
ARHGEF40, ACSL3, SMURF2, WTAP, PBK, TMEM106B, ARHGAP10, CALM1, WAC, DPEP2, MYO1B, CMC1, PPP4R3B, PTEN, CCNG1, CLCN6, TSEN15, DIAPH3, TIMM9, AKTIP, LMNB2, LDLR, CLIC4, FZD6, HERC1,
ARHGAP35, CHD4, PSPC1

Gene list: AC-36-TL21_1uM
Dose=1uM, 7-Ethyl-10-hydroxycamptothecin, DNA Topoisomerase I Inhibitors;Apoptosis Inducers targeting TOP1 (Novartis, 104842)
Link: https://pubchem.ncbi.nlm.nih.gov/compound/104842
